Set: PRKACA knockdown 96h HT29
Species: Homo sapiens
Database: Enrichr library L1000 Kinase and GPCR Perturbations
Set type: genes differentially expressed after knockdown, knockout, mutation or overexpression of the named gene
Resource: https://clue.io/

Up-regulated or higher (300):
A4GNT, ADAM10, ADAM15, ADAM22, ADAM7, ADAMTSL2, ADARB2, ADGRB3, ADGRE5, AGFG2, AKAP6, ALG12, ANKMY1, APBA3, APC2, ARHGAP1, ARHGEF28, ARHGEF7, ASIC2, ASIC3, ATF5, ATP5MC2, ATXN8OS, AVPR2, AZGP1P1,
B3GALT1, B4GALT7, BAIAP2L2, BAZ2B, BTN2A2, C13ORF41, C5AR2, CA5A, CCDC177, CCDC82, CCT8L2, CD209, CDH20, CDK13, CDKN1B, CEBPD, CFAP410, CFAP74, CHAT, CHRNB3, CHRNE, CIITA, CNNM2, CSN2, CTAGE11P,
CXCL2, CXCR1, CYRIB, DAB1, DCAF11, DCLK2, DDX49, DHRS3, DLGAP2, DNASE1L3, DNMT3L, DRD4, EBNA1BP2, EIF4EBP1, EPHA3, EPRS1, ERN2, ESR2, ETV2, FAM182B, FASTKD4, FFAR3, FGF22, FOXH1, FOXO4,
G3BP1, GABRQ, GAD2, GCGR, GCM1, GGTLC2, GIPR, GJA9, GK, GLRA1, GNAO1, GNAT1, GNL2, GPR85, GPX5, GRIN1, GRIN2A, GRIP1, GRM6, GUCY1A2, GUCY2C, H2AC15, H2AC4, H2BC14, H2BC3,
H3-3B, H3-4, HABP4, HAND2, HDAC5, HEMK1, HEXA, HLA-E, HPCAL4, HR44, HTR4, HUNK, ICE2, IDUA, IFNA10, IGSF9B, INE1, INPP5B, INSL6, INTS3, JPH2, KATNIP, KCNA2, KCND1, KCNJ4,
KCNK7, KDM4B, KIAA0319, KIF25, KLHL36, KRT19P2, KRT37, KRT38, LAMA1, LCOR, LFNG, LILRB5, LIM2, LINC00474, LOC100093698, LOC100130354, LOC100131532, LOC157562, LOC79999, LRP3, LY6G6E, MAGEA10, MAML3, MAMLD1, MANBA,
MAPK3, MC3R, MC5R, MCF2L-AS1, ME2, MGAT3, MGC2889, MKRN3, MOK, MTHFD2, MYG1, MYO3A, NAA40, NACA, NADK, NCLN, NCR1, NEUROD2, NEUROG3, NF1, NHERF4, NOP16, NOTCH1, NOX3, NPBWR2,
NPHP4, NR5A1, NRBF2, NTN3, NUDCD3, NUDT7, NYX, OPN1SW, OPRD1, OR10C1, OR1F2P, OR2J3, OR2S2, OR3A1, OR3A3, OR6A2, OR7A17, OR7C2, OTOF, P2RY4, PACS2, PAX1, PAX3, PCBP3, PCSK6,
PDC, PDE8B, PIN1P1, PLA2R1, PLAAT2, PMFBP1, POU6F1, PPBPP2, PPFIA3, PPP2R5A, PPP2R5B, PPP5C, PRMT8, PRRX2, PVALB, PVT1, PYCR1, RAP1GAP, RASSF8, RDH8, RECQL5, RGR, RHOT2, ROM1, RPL12,
RPL17, RPL7, RPS14, RPS14P3, RPS16, RPS28, RUFY1, RXFP3, SCIN, SCRIB, SDC3, SEZ6L, SIK2, SLC17A7, SLC25A14, SLC2A11, SLC2A4, SLC35A1, SLC49A3, SLC6A20, SLC6A9, SLC7A4, SLC8A1, SLTM, SMG5,
SPHK2, SPP1, SSR1, SSTR3, SSX7, ST8SIA3, ST8SIA4, SULT2A1, SUV39H1, SYT12, TAF4, TAF5, TAT, TCP11, TEX13A, TFCP2, TFCP2L1, TFIP11, TGFB3, THG1L, THPO, THRA, THRB, TLE6, TLN2,
TMEM143, TMEM8B, TNN, TNR, TRPA1, TRPM1, TUSC2, TXNL4B, UBE2D1, UCN, ULBP1, VENTXP1, WNT6, WRNIP1, YARS1, ZBP1, ZBTB7A, ZCCHC4, ZNF154, ZNF205-AS1, ZNF235, ZNF324B, ZNF446, ZNF749, ZSCAN32

Down-regulated or lower (300):
ACOT11, MARCKSL1, BCL7C, ZNF215, PARD6B, QSER1, RPL41, UPK2, GPRIN2, MR1, IQCE, KRT84, ALOXE3, PCNA, DYNLT3, PSD4, PWP1, POM121, GNPTAB, RPL24, ORC5, ADAM5, RIF1, GNAL, TRAPPC3,
ZBTB33, CCNT1, POLR2A, ILK, EGFL7, CSRP1, DLD, TAS2R4, PCYT1A, RHO, FZD3, FLII, TOPBP1, MYOZ3, LOC51145, SEMA3D, SLC2A10, ABCC9, KDM5B, LOC100287590, TTC27, ARHGAP22, BMP4, CEBPB, GEMIN7,
CYP4A22, HTR1D, DSTYK, RBPMS, TSBP1, LGALS4, SNRPB2, S100A5, NUP88, SNTB2, EPPIN, HMG20B, RBMS2, BMP8B, CYLC1, ACTN3, MTNR1A, IFNA2, BLTP3B, SLC66A3, FOSL1, JAG2, ID2B, PXN, ALDOAP2,
CKAP5, SNRPC, HACD3, MERTK, GJB3, SOX30, MED18, YIF1B, UBE2L3, LGMN, KRT33B, KCNV2, CABYR, TMEM109, CYP4A11, MATN1, CD58, CYP2A7P1, ASPM, CFP, HLA-DRB4, ZNF442, RNF32, ARSD, PRND,
PSMA1, SPTLC3, PHKG1, FAM204A, E2F1, IER3, CDC14A, CDC5L, PDX1, RERE, LIMD1, CEACAM4, LILRA3, ALX3, MAPK13, CFAP70, TMOD2, SP2, ZDHHC6, FAM66D, GABRA3, DNAH3, PTPN12, KIF22, DRG2,
DAO, RTL10, SLC22A7, ZMYM5, RPL27, KLHL22, CELF1, PPIP5K2, SLC25A31, DMC1, GPR107, FCGR1A, GLRX3, LPAL2, PFKM, TEDAR, RPLP1, RPL23AP53, VDAC1, CCDC70, RRP8, PARP1, NFYA, METAP2, EPCIP,
GPC1, JPT2, MTNR1B, UCP3, RPL23A, PLK3, CEP41, PGC, ZNF696, RHEB, RANBP1, CLSTN3, PPP4C, PSMC2, TRAF3IP3, DDX28, PPP2R2D, RPS18, TRDMT1, NES, FOXP3, EPHA1, YARS2, SENP7, SBNO1,
COG4, SBSPON, TMEM127, TNFSF8, AGBL5, PPM1G, SRPX2, MYOZ1, PAFAH1B3, MAFK, DHX30, GNL3LP1, PKP4, HFE, RARS2, PSMD12, CLUL1, AAGAB, PRPS1L1, TOMM70, P2RX5, EVI5, TOB2, SLC15A1, NRP1,
EWSR1, CSF2, CIRBP, PREX2, RPS29, GJA8, SLC5A7, PRKAA2, TFDP1, APOBEC3F, GMEB2, FTH1P5, TUBGCP2, CST4, POU3F4, NF2, KDM4D, ZNF132, SLC11A1, SLC35F2, PSMB1, SMG6, MBL1P, DUSP21, MRPL19,
TEX261, NAIP, THOC5, CADM4, MTHFR, PRDM13, MBOAT7, FIRRM, POT1, RNF128, PSMD13, IL33, CEP135, DDR1, F2RL3, KIF3C, GAN, HRAS, UBAC1, STUB1, FEN1, VN1R1, RPGRIP1, FBXO40, SMARCE1,
PSG11, CPT1A, HDAC3, GMEB1, POLR2D, ACOT13, IHH, IRX4, PRKACA, TMC7, TRGV5, EEF1A1, TUBA3C, FZR1, MED27, BNIP3, CAPN11, SMARCC2, NUP85, GLP1R, LMTK2, SLC34A1, PHTF2, RO60, ACRV1,
AKIP1, SPATA31C2, RRM1, ZFAND3, TEX28, ABO, FAM117A, N4BP3, DUSP6, PSMD11, TAAR5, BMP15, CADM1, RSPH6A, GPR45, CTNNA1, REL, PRM1, KIR3DX1, ZNF136, FAM124B, PSORS1C2, PTPN21, SENP5, CYP2U1
